Organism: Homo sapiens
Source: Harmonizome dataset LINCS L1000 CMAP Chemical Perturbation Consensus Signatures
Set type: small molecule perturbation
Association: gene-small molecule associations by differential expression of gene following small molecule perturbation
Measurement: gene expression by L1000 assay

Increased expression (256):
FAM30A, DAAM1, MRPL36, MINDY2, ARMC8, TFB2M, MAP4K5, WDCP, CAND1, RECK, TSC22D2, RPAP3, SLC25A36, MLH3, DBR1, DDX5, MXRA8, CEP192, CDH2, SLFN12, ZZZ3, PHLPP2, PCNX4, DACT1, TUBA1B,
H3-3B, CCNB2, SAMD4A, PPP2R5E, PPM1D, PPP1R12A, LXN, MED13, ARHGEF26, CDKN1B, WAC, ARID4B, PPCDC, NXPE3, LGALS3BP, CALD1, ZNF614, RIOX2, PIK3C2A, GLS, FIS1, HCFC2, PRMT2IP, RFC5, SKA1,
FKRP, TLE1, DNAJC6, GYPA, WASL, MAN2A1, IREB2, NEK7, MAPK9, RO60, PSMC3IP, MEIS1, BPTF, PURA, RBM12B, VEZF1, ZWILCH, PPIA, PRKACB, KIAA0586, SSX2IP, MTTP, TYMS, ARPC5, NKAPD1,
PTPN2, PANK3, PARG, APPL1, RASA2, RNMT, PPP2R2B, ZBTB38, INPP4A, KCTD12, PNMA1, INAVA, CDK1, TAGLN, KIF23, CAMK2N1, CDYL, PPP1CC, IDH3A, CACYBP, SOAT1, RYBP, RABIF, PLK4, PLIN4,
CLIC4, B3GALNT1, PRKCA, ZCCHC4, IARS2, MEST, CRYBG3, YEATS4, MYL12B, ZBTB11, PITPNB, TOMM70, ATAD2, PIPOX, RPL26, RABGAP1, POLR3F, UPK3A, EDNRA, UNC45A, AMD1, YOD1, CLIP1, ZEB1, EPS15,
HTR1F, DHRS7, RRM2, VPS13C, CEP97, FAXDC2, MEX3D, WDHD1, SVIL, SACS, CNOT8, SHCBP1, FANCI, CEL, MGAT2, CCND1, ANXA6, RAB3B, POLR2G, TAF1A, COX6A1, RCOR3, CHSY1, B4GALT4, PDCD1LG2,
CUL2, CCNE2, ZNF217, TRAF5, TPM1, ECI2, ISLR, HIF1A, EXOC2, DCK, RNGTT, GARRE1, DNAJC24, LY6D, MCAM, FEZ1, SNX24, GNG5, ARHGAP22, PPA1, PPAT, AGO2, ASPN, RDH14, GYPE,
SNRNP27, SLC25A32, DGKE, CMAHP, PAWR, CCDC6, BBS7, MRPS18C, SERPINI2, ATF2, EEF1E1, RPIA, USP8, CCT2, DIPK1A, EDEM3, HIKESHI, JMJD1C, FEM1B, PIN1, ADAM12, SUCO, TMF1, INPP5A, SEPTIN9,
PLA2G4C, GPATCH2, RFXAP, DOK5, MYL9, RUSC1, COIL, ACYP1, PKN2, REXO2, SMCHD1, UBE2D1, AUNIP, BRCA2, YIPF4, LARP4, OGT, NAA50, FBN1, DNM1L, CDK12, DDR2, RAP2A, ZW10, MFAP5,
CKAP2, BBX, TMEM184C, ZFC3H1, CSGALNACT2, LIMA1, MOSPD2, PARPBP, OLFML3, RPS24, ZBED8, TMEM97, HAUS6, STK38L, ISCU, PALLD, SFXN3, ATP6V1B1, WSB2, TSPYL4, TRIM23, FN1, RB1CC1, TXNRD1, TNFSF4,
LRRC14, NABP1, ZSWIM1, ZNF770, BICD1, VANGL1

Decreased expression (382):
TSN, B4GALNT1, AQP7, CIAO3, DLX4, ABCA4, KIR2DS4, NCAPD2, PRSS21, ACTL8, FSD1, HTATSF1, AMBN, KIR2DL1, DRD5, TLX1, GPR12, GPR75, FAM153A, ADAMTS3, FAT1, KCNA2, PIK3R5, RGSL1, GNB3,
HIPK2, ALPK1, ATXN8OS, SIL1, CEACAM4, UGGT1, CSF3R, PODNL1, SYK, NCF4, SUSD5, TREML2, EMILIN2, DENND6B, CLCN7, PPP1R26, GMIP, ELANE, TRHR, ERBB4, PTPN18, ITIH4, PROP1, SLC5A7, TAFAZZIN,
RPL13P5, NCR2, LUZP4, NECAB2, CRYM, BCORL1, HK3, TMEM143, MST1R, CD68, CYP26A1, POU4F1, ZNF76, TRIM45, CD8B, UBQLN4, P3H2, MYDGF, WBP11, E4F1, VAV1, NAA80, GABRA4, ZNF611, ENTREP1,
SSX7, GRPR, SLC11A1, PDE1B, MCM3, ERN2, RAPGEF3, SGK2, VWA7, COASY, NCKAP1L, GRM2, ADAM20, TMED1, PDE4A, TBXT, NENF, GOLM1, PTGER1, TMC5, MAP3K19, CTCF, TRAPPC6A, ALDH3A1, C22orf46P,
TESPA1, ALPG, FHIT, POLR1B, SSTR3, NEDD4L, CLASP1, WDR62, DCAF15, IFT122, GRK4, IL23A, TMEM53, CTNNBL1, HAUS2, CNMD, SPTLC3, CACNA1I, FRMD4A, PAPSS1, MBTPS1, DNMT1, LGI2, ECHDC3, RASL10A,
COL9A1, NOTCH4, LRTM1, S100A5, SMO, NIT1, CETN1, FAM168B, ILF3, KIR3DL1, XRCC2, HDC, NCF2, DNAJC11, PMM2, FBXW12, GABRB2, KIF25, ISYNA1, PRKACA, SLC9A5, OR2C1, RRP1, TXNRD3, DIPK2B,
CAMKV, KCNJ1, CHD4, MIIP, OR12D2, MED12, HOXC11, KRTAP5-8, HSF4, SLC66A1, TECR, SIM2, NTSR1, CD37, SPTB, SLC7A10, ESRRG, PRAMEF11, DIP2A, ANO3, YIPF2, CLDN17, B3GNT4, HLA-DOA, OCA2,
HSPB3, CFAP298, PTPRO, IL27RA, GNAL, MT4, GPSM3, FARP1, ZNF408, CPA3, CCDC71, TBXAS1, F8, PTPN4, CHST4, GRM4, TDRD12, RNASEL, THBS4, KCNJ5, PPP1R1A, HOXB1, TSPY1, KRT83, ZNF839,
PYCR1, DRC4, SLC5A2, AKAP3, FAM90A1, TUB, IDH3G, SPN, PLPPR1, CLMN, TBL3, CACNG1, SAFB, ARHGEF16, HSPG2, EPHB6, RLN1, DHTKD1, ILKAP, DNAH6, AQP6, ITGA10, TNFSF8, MYCNOS, KRT17,
ODAD2, LRRN2, SLCO4A1, SMAD5-AS1, PSMB7, PRDM13, IL5RA, H2AP, IL2RG, SLC28A3, DNAAF1, MRAS, DHX38, KCNE2, REC8, CHRM4, KIF13A, SNX29, CELSR1, ITGA2B, MRNIP, KCNIP2, ZNF324B, TARS2, NFATC1,
TAS2R13, NFE2L3, ST8SIA3, ZNF395, TSNAXIP1, TUBGCP2, MYB, DENND1C, NPPA, GRIN2C, SLC7A7, RSPH6A, PRAMEF10, PDXDC1, TKTL1, ANKRD2, LHX3, DNAH2, NUBP2, IL9R, ADCYAP1R1, LINC00574, ZNF160, CRB1, CDCP1,
NUDC, PRR36, WNT16, CCN6, INTS1, CHIA, TAOK1, SIGLEC9, NOD1, DAPP1, ATP8B1, OPCML, POLR1C, TMPRSS4, CDK5RAP2, ANKRD6, OR7A17, PTPRB, SPAM1, FOXN3-AS2, KALRN, CYP4F11, SCN8A, BSPRY, TCF7,
POLE, HMGB1, GABRP, COL11A2, TEKT2, DPEP1, IL36R, IL1R2, CEP131, FAM66D, SPIN2A, BECN1, MAP4K1, MNMIP1, ZNF280B, CFD, SEC24B, C11orf16, CD38, LYPLA2, SLC14A2, GABRA2, CNGA1, CCDC177, PLCG2,
KIR3DL3, ELSPBP1, RGL2, CLBA1, CNTFR, HOXA3, STX10, CABP2, HOXC5, ZBTB22, KIAA0319L, BTN1A1, AUP1, TNFSF15, PFDN2, EDC4, NBR2, NAA11, RNASE2, PACC1, CST5, AIPL1, LDB1, LINC00652, ATAD3A,
PCLO, DPF1, PRTN3, EBNA1BP2, H1-2, ARFGAP2, NUP188, KRTAP2-4, DSCR4, CYP2U1, CACNG3, AARS1, IFNA7, EGLN3, TFDP3, RFPL3, HSPA2, CTC1, KCNMB2, NAGPA, ULBP1, TPSAB1, GHSR, NDST3, MGMT,
TPSG1, EMX1, LYVE1, PARD6A, MAN1B1, NR2F6, HRH3

Gene list: BRD-K86453556
